Gene list: R-59022
Species: Homo sapiens
Database: Enrichr library LINCS L1000 Chem Pert Consensus Sigs
Set type: genes differentially expressed after treatment with a drug or compound
Resource: https://maayanlab.cloud/sigcom-lincs/#/Download

Up-regulated or higher (245):
ABL1 ABLIM1 ACTB ADAM9 ADGRE1 ADM AKAP8L AKR1C1 AKR1C2 AKR1C3 AMIGO2 ANKRD10 ARHGEF3 ARID4B ASNS ATP9A AUTS2 BCL3 BMP2 BOP1 BTBD3 BYSL CA12 CALML5 CAP2
CARD10 CASP7 CCDC86 CCL5 CCND2 CD151 CDA CDC20 CDYL CEBPA CENPB CGA CHAC1 CITED1 CKAP4 CLIC3 CLTB CNN3 CNR1 COL5A2 CPM CRCT1 CTSB DDIT4 DDR1
DHRS11 DLC1 DNAJB1 DNM1L DSC2 DSTN DUSP5 DUSP7 EFEMP1 EIF1AX EIF2AK3 ELF5 ELP1 EPB41L3 FAM3C FASTKD5 FBLN1 FBXO3 FERMT1 FEZ1 FGFBP1 FKBP11 FLOT1 FNDC3B FOSL1
FZD2 FZD7 GATA6 GIPC1 GNA15 GNLY GPRC5A GPX3 GSTA4 HACD1 HBD HECA HERPUD1 HES1 HLA-B HLA-C HLA-F HOPX HPGD HPGDS ID4 IER2 IER3 IFI44L IFIT3
IFITM1 IFNAR1 IFRD1 IFRD2 IL18 IL6R IMPA2 IMPDH2 INAVA JUNB KANK1 KDM3A KIFAP3 KRT16 KRT23 LMNA LPL LRIG1 LRRC1 LYN LYPD1 MAP3K8 MAP7 MAPK13 MARCKS
MBOAT7 MCM3 MFGE8 MLLT3 MTMR11 MYBL1 MYC MYO7A N4BP1 NCOA2 NDEL1 NDRG1 NDRG4 NEK7 NES NPR3 NR1H2 NR2F2 NR2F6 NR3C1 NRIP1 NSFL1C NSG1 NUP153 OAS3
OSR2 PAFAH1B1 PAK1 PARD3 PBX1 PCLAF PCNA PDGFRA PDLIM2 PDZD2 PEG10 PHLPP1 PI3 PIK3CA PIM1 PLAC8 PLAGL2 PLAT PLK2 PLTP POF1B PPBP PPM1D PPP2R1A PRF1
PRMT1 PRPF31 PRR5 PRSS8 PTP4A3 PTPRZ1 REXO2 RFC2 RIN2 RIT1 RLF RNF6 ROBO1 RORA RRP12 RRS1 RXRA S100A8 S100A9 S100P SERPINB3 SERPING1 SFRP4 SIX1 SLC25A6
SLC26A2 SLC2A1 SMAD7 SMC1A SMPDL3A SMURF1 SNRK SNRPB SORBS1 SPOCK1 SRC SSBP2 ST3GAL5 STAM STK38L SUCLA2 TACC2 TAGLN2 TCF7L2 TLE2 TLE4 TMEM14A TMEM158 TNFRSF1A TNFRSF21
TNPO2 TPM4 TRIP6 TSKU TUBB2A TUBB2B TYMS UBL3 UCKL1 UGP2 VEGFA VGLL4 VLDLR VPS37B WWTR1 YES1 YTHDF1 ZNF512B ZNF586 ZNF91

Down-regulated or lower (245):
ACAT2, ADAMTS1, ADD3, ADH5, ADIRF, ADO, AGTR1, AK5, ALCAM, ALDH1A3, ALOX5, ANPEP, ANXA10, APOBEC3G, APOLD1, AQP1, ARHGAP25, ARL6IP1, ARMCX6, ARNT2, ATP2A3, ATP5ME, ATP5PD, ATP6V0B, ATP6V1E1,
BANK1, BHLHE41, BID, BIRC3, C7, CAMP, CCK, CCL13, CCL18, CCL19, CD1C, CD40, CD52, CDCP1, CDH1, CEACAM8, CEP57, CH25H, CIB1, CLDN10, COL1A2, COL3A1, COL6A3, COLEC11, COX7A1,
CPE, CPS1, CRIP1, CRISP3, CRYZ, CSTA, CXCL12, CXCL2, CXCL8, CYBA, CYP1B1, CYP2E1, DAAM2, DDT, DDX3Y, DDX42, DEFA4, DENND2D, DHCR24, DIPK1A, DLK1, DSG2, EGR2, EIF1AY, EIF5A,
ETNPPL, EVI2A, FAT4, FCGBP, FGFR2, FKBP5, FOSB, FST, FXR1, FXYD2, G3BP2, GJA1, GOLT1B, GOT1, GPM6B, GPX4, HLA-DMB, HMGB3, HMGCS2, HMGN3, HS3ST2, HSPG2, ICAM2, IGBP1, IGFBP4,
IKZF1, IL17RB, IL1R1, IPO13, ITM2A, ITPR1, KCNJ16, KDM5D, KMO, KRT19, KRT5, LAMA3, LCN2, LDB2, LECT2, LEPR, LILRA4, LSM5, LSM8, LTB, LTF, LY75, LYZ, MAB21L2, MAL,
MAOA, MAOB, MGP, MLPH, MMP7, MOK, MPC1, MRPL40, MSMB, MT1E, MT1F, MT1G, MT1M, MYBPC1, MYH11, MYO1B, NCALD, NDN, NDUFB11, NMU, NNMT, NPY, NPY1R, NTRK2, NUP85,
OGDHL, OLFM1, OLFM4, OPHN1, OXA1L, PARL, PBLD, PCOLCE, PDE1A, PDE4DIP, PDK4, PDLIM4, PDZK1, PEBP1, PEX11A, PFDN5, PGLYRP1, PIP, PLA1A, PNOC, POLR2I, PPP1R16B, PPP3CA, PRAME, PRPF4,
PRR4, PSAT1, PTGDS, RAMP1, RAPGEF3, RAPGEF5, RBM34, RELN, RET, RGCC, RGS10, RGS4, RGS5, RNASE6, RPS4Y1, S100A2, SC5D, SCD5, SCG5, SCNN1A, SEL1L3, SELL, SERPINA1, SERPINA3, SLC12A7,
SLC16A6, SLC17A7, SLC1A1, SLC35E3, SLC39A8, SLC3A1, SLC4A4, SNAP25, SNX13, SPINT2, SPOCK2, SRD5A1, SRGN, SRPX, STEAP1, STMN2, SV2B, SYT1, TACSTD2, TCN1, TCTN2, TESC, TFF1, TFPI2, TGFBR2,
THBD, TM4SF4, TMEM47, TMT1A, TOMM20, TPST2, TRAPPC2L, TSPAN8, TSPYL5, UCP2, UFD1, UGT2B15, UGT2B28, UGT2B4, VAMP1, VCAM1, VIM, WFDC2, XRCC5, ZFPM2
